# BRD-K22380421

Organism: Homo sapiens
Source: Harmonizome dataset LINCS L1000 CMAP Chemical Perturbation Consensus Signatures
Set type: small molecule perturbation
Association: gene-small molecule associations by differential expression of gene following small molecule perturbation
Measurement: gene expression by L1000 assay

Increased expression (219):
ARHGAP1, MAN2B2, EGFL6, VAV3, ZEB2, KAT7, BHLHE41, TECPR2, ECPAS, MDC1, C3, CILP, MYOF, COL14A1, TAP1, GOLGA1, CCN3, ZC3H4, PAX8, CELF2, DNAJC13, RUNX1T1, PDZRN4, NLRX1, ERAP2,
RPAP1, CREBBP, SETD1B, ZFYVE26, SLC39A8, PIK3CD, TRANK1, TMEM109, HSPA1L, KCNJ2, THSD4, PABPC1, LRRK1, SOHLH2, HLA-DOB, IDO1, TFCP2, TESMIN, TRAPPC6A, MCTP2, CDC16, P2RY6, PSG1, PGM1, CORIN,
PDGFRB, PMAIP1, FHOD3, EXOC2, FSCN1, RPA1, POLA1, PAAF1, PZP, PTGER4, SEC14L5, VWA8, MXRA5, CDH6, HERC2, WFDC2, GUCY1A2, APOL6, NELFA, FAM193A, DROSHA, ZHX2, KIF13B, ADD1, NCOA6,
SMARCAL1, TLR3, KHDRBS1, AHNAK, BICC1, DTX4, SLAMF8, P2RY14, H2BC12, SMARCA4, KCNMB3, FYCO1, RABGGTA, FMOD, TNS3, FLOT1, ARAP2, SLCO1A2, NOL9, IL20RA, PPT2, CH25H, PGAP4, APOL1, CPA3,
ZC3HAV1, NSD2, ZNF835, BCL2L14, TEC, ADAMTSL3, PLXNC1, PIM2, SELP, FBLN1, ESR1, PITRM1, SPDEF, MBD1, ADNP, SPAG4, PTGIS, WNK1, HOXB5, CRTC3, PARP6, TP53BP1, TAP2, PLCB4, SQOR,
NXPE3, SLC16A5, TSC22D1, CNOT1, SAP18, MAP2K5, BRD7, SLC24A1, OSBPL10, SETDB1, EXOSC10, PCTP, CYP2B6, GPR143, CHD7, AHNAK2, OLFML1, SSH3, XRCC1, AGO1, TSBP1, FASLG, HTATSF1, KCNJ15, ZMYM3,
LXN, ADAM28, SP140, HLA-A, DNAJC16, TAPBP, CYTIP, DMD, DPH2, AIFM1, CCDC7, PIGZ, UCP2, ASXL2, SERPINA1, RIPOR2, MBOAT2, CA12, MS4A2, ZNF592, KCNMB4, MTFR1, TRIP12, SLC12A8, SPINT1,
MEFV, RBM6, GZMB, RAI2, THADA, POU2AF1, GPR107, PHC1, VLDLR, SLC48A1, DAG1, MMP7, LY75, PDE4A, GAB2, NEO1, RELN, IRF4, CNDP2, LARP1, PHIP, PRELP, UBR4, PIGG, ZNF236,
SLAMF1, SLAMF7, TPSAB1, SMC1A, LRRC32, CLDN10, SFRP4, ZNF629, TMEM131, PABPC4, EIF4ENIF1, MUC1, TMEM94, OMD, PKP4, TRIO, HNRNPU, ATIC, TENM4

Decreased expression (175):
PEPD, ABCG5, PPP4C, PAX3, EIF4A1, GPD1, NKX3-2, KLHDC3, IL17RC, AHDC1, SDC2, RAB31, PPP2R5B, POU3F2, GRTP1, OPRL1, BET1L, CCNC, MTTP, SDHAF1, PCDHGC3, CMC2, G0S2, CDK5, ASIC4,
KPTN, CCDC85B, FGF14, SPHK1, NXPH4, CEBPA, PSMG1, ADK, FOXB1, BCAP29, CLDN18, SNCB, SNN, GUK1, TMSB15A, PHKG1, DDX51, XPNPEP3, GNG4, GRB2, PRELID3B, RFC2, CD52, NIP7, KRT33A,
SPEG, ASIP, ADAM15, CA5A, H1-3, SH3TC1, MIS18A, FPGS, ARHGAP12, ALX3, MTMR12, GFRA2, MUC3A, SPI1, ATXN7L3B, ATP4A, ZNF343, APOE, KLK15, CAPZA2, DBNDD1, AVPR1A, PCDHGA3, TFF2, MUC6,
LMO1, PCDHGA10, MAP3K10, SLC27A5, EXO1, TFAP2B, ARF3, ABHD17A, TAOK2, EPCIP, CREB3, ACE, EMC8, FKBP14, CAV2, TOM1L2, CENPBD2P, SOSTDC1, CRYAA, BRSK2, RIOX2, ZNF669, SRGN, PCDHGA1, KCNE1,
CACNA2D1, TLX3, SV2A, PPAT, IRX4, IBSP, GKN1, TIPRL, LSM14B, GRK2, TCEAL9, VPS37B, OR10C1, ABCB8, RAB40C, CCK, MRPL35, SNTG2, NR0B2, MAPKAPK5-AS1, PTPN21, MRPL2, TM4SF5, SCN2A, LIN7C,
BAALC, APOC2, SNX11, KLHDC8A, SUCLG1, CEBPG, CACNA1F, FKBP1A, AGT, SDHAF3, GAP43, PRPS1, SSBP2, SIKE1, CACNG2, FERMT2, TAGLN2, HS6ST1, CRYBA4, NEK7, ERH, LSG1, ISG20L2, AMD1, GFUS,
TPM4, GPN3, PGC, CGGBP1, LY6H, CAPZB, NRN1, SH2D1A, TBC1D15, ACOT11, RND2, MPG, PYCR3, EFNA3, MPC1, SLC35A3, SSX2IP, TXN2, CRIP2, NDUFAB1, REM1, SNAI1, PPP1R2, WASL, CYBRD1
